Set: Mitomycin C-1.7 mg/kg in Saline-Rat-Liver-3d
Species: Rattus norvegicus
Database: Enrichr library DrugMatrix
Set type: genes differentially expressed in rat or human cells and tissues after a compound
Resource: https://ntp.niehs.nih.gov/drugmatrix/

Up-regulated or higher (307):
Acat1, Acsl4, Acyp1, Adi1, Adora3, Adprs, Akap11, Akap17a, Akap4, Akr7a3, Alas1, Alb, Anapc11, Ang, Apcs, Apoa1, Apoa2, Apoa5, Arl8b, Asgr1, Tat, Atp5f1a, Atp5f1c, Atp5mc1, Atp5mc3,
Atp5mf, Azgp1, Babam2, Bcap31, Bola1, Btg2, Bud31, Bzw1, C18h18orf32, C2, Calm2, Capn15, Ccl6, Ccng1, Ccs, Cd3d, Cd74, Cdkn1a, Cdo1, Cdv3l1, Cela1, Cfap20, Cfi, Chka, Churc1,
Ciao2a, Cisd1, Cldn3, Clta, Cmbl, Cmc1, Cops9, Cox14, Cox19, Cox7a2l, Cp, Cpt1a, Cstb, Ctsh, Ctsl, Cxcl1, Cyp2c6, Cyp3a18, Cyp7a1, Dapk1, Dazap1, Decr1, Degs1, Depp1, Dgat2,
Dram2, Ebpl, Eef1b2, Eif2s1, Eif2s2, Eif3g, Eif4e2, Emc3, Enc1, Ephx1, Etf1, F10, Fam162a, Farsb, Fetub, Fmc1, Fmo5, G6pc1, Gadd45gip1, Gch1, Gchfr, Gck, Gemin6, Glul, Glyatl2,
Gnmt, Grpel1, Gsr, Gsta3, Gtf2h5, Hacl1, Hadhb, Herpud1, Hibadh, HIST1H4B, Hmgb1, Hprt1, Hsbp1, Hspa8, Hspb8, Hspe1, Ibsp, Icam1, Ifrd1, Immt, Isca2, Isg20l1, Itih3, Itih4, Ivns1abp,
Kcna2, Kctd6, Klf15, Klkb1, Kmo, Lamp1, Lamtor2, Ldhal1, Lipc, Lmbrd1, LOC302085, Lsm5, Ltap1, Luc7l2, Lurap1l, Lyplal1, Manf, Map2k5, Mbl1, Mfsd2a, Mgat3, Mgmt, Mrpl11, Mrpl16, Mrpl17,
Mrpl32, Mrpl41, Mrpl42, Mrpl43, Mrps11, Mrps14, Mrps16, Mrps23, Mrps28, Mrps30, Mrps35, Mrps7, Msrb1, Mtch2, Mtx2, Naxd, Ndufa5, Ndufb11, Ndufb8, Ndufs6, Ndufs7, Nedd4l, Nfe2l2, Nit1, Nit2,
Nlgn2, Npc2, Npm1, Nptxr, Nr0b2, Nudt4, Nupr1, Pabir1, Pacc1, Pbld1, Pck1, Pdcd6, Perp, Pfdn1, Pfdn5, Phb2, Pkdcc, Plau, Plbd2, Pnpla2, Pnrc2, Pold4, Polg2, Polr2i, Pon2,
Pop5, Ppcs, Psma2, Psma4, Psma5, Psma6, Psmb3, Psmb4, Pts, Pxmp2, Pxmp4, Rab11a, Rab5if, Ran, Rapgef5, Rarres2, Rbis, Rbm39, Rbp1, Rdh16, Retreg1, Rexo2, RGD1309362, RGD1563521, Rida,
Rpl10, Rpl10a, Rpl18, Rpl21, Rpl32, Rpl35a, Rpl39, Rps10, Rps11, Rps15, Rps17, Rps19, Rps20, Rps3a, Rps5, Rps6, Rps7-ps20, Rps8, Rpsa, Rraga, Sar1b, Scp2, Sdf4, Sdhd, Sds,
Selenoh, Sephs2, Serpina7, Serping1, Slc22a1, Slc25a25, Slc38a2, Smad5, Smim26, Snw1, Son, Sorbs1, Spp2, Ssna1, Stmp1, Sub1, Sult1e1, Tacr1, Tars1, Tbca, Tceal8, Tceal9, Timm10, Tmem11, Tmem126a,
Tmem14c, Tmem9b, Tnf, Tnfrsf12a, Tram1, Trap1, Tsku, Ttc1, Txn1, Uba2, Ube2g2, Ubl3, UGT1A6, Ugt2b15, Uqcrc2, Uqcrh, Uxt, Vdac3, Vmp1, Vps29, Vwf, Washc3, Wbp1l, Xirp1, Yipf1,
Zc3h15-ps3, Zfand6, Zfhx4, Zfp189, Zfp354a, Zfp638, Zfyve21

Down-regulated or lower (293):
Acox2, Akr1a1, Dhtkd1, Aif1, Tmem97, Insig2, Cyp1a2, Timm8a1, Slc39a8, Serpina3n, Ube2f, Acly, Tcp1, Abhd14b, Cpn1, Abcb11, C9, RGD1565157, Dst, Hmga2, C4bpa, Fasn, Spcs3, Jade1, Lman1,
Fads1, Alad, Arf5, Lcn2, Ccdc47, Echs1, Rnase4, Kynu, Naxe, Acsl1, Selenbp1, Macrod1, Gbe1, Acaa1b, Nedd4, Dlc1, Htra1, Acadl, Diaph1, Rbm25l1, Psma1, Nos2, Hrg, Prkd3, Mrps5,
Selenop, Sparc, Amfr, Tent2, Hmgcs1, Canx, C3, Cdipt, Plg, Pgk1, Psmd11, Serpina10, Shfl, Mtarc2, Ces1c, Rnf10, Smpd1, Mphosph8, Gamt, Foxa2, Urah, Napa, Slco1a1, Ethe1, Cisd3,
Kank1, Fcgrt, Arap1, HIAT1, Ppif, Cyp2e1, Fabp1, Plpp3, Alas2, Derl1, Tmed9, Xpo7, Pgap6, Ncln, Atp13a1, Id3, HSD3B, Cyp2a2, Cyb5a, Tpt1, LOC100125365, Gstt3, Gucy1b2, Sult1a1, Haao,
Rcbtb2, Cpb2, Atp5mc2, S100b, Asic3, Cyp2c11, Slc2a2, Serpina3m, Nrep, Tmed10, Pigr, Sdhb, Abcc6, Prodh2, Agxt2, Pemt, Ttn, Furin, Prph, Psmd2, Sumo3, Ostf1, Hspa5, Sc5d, C13h1orf115,
Myd88, Hsd17b6, Tln2, Mfn2, Clu, C1qb, Cavin3, Slpi, Pmpca, Mpc1, Pdia3, Gsta2, Ldha, Osgin1, Pecr, Sdf2l1, Tmem256, Tmem176a, Hp, Acss2, Dpp4, A2m, Mgst1, Cyp2f4, Cope,
Stat2, Glod5, Aox1, Usp3, Upb1, Myh9, Dab2ip, Ifngr1, Apoe, Ghdc, P4hb, Me1, Tollip, Mvd, Mal2, Lsr, Acp2, Slco2b1, Ctsc, Psmc1, Akr1d1, Hsd17b2, Ivd, Dstn, Gldc,
Bpnt1, Gabarap, Adh1c, Pttg1ip, Slc10a1, Csad, Otc, Stard7, Psmg1, Fahd2a, Cyp2c22, Slc37a4, Creg1, Hpn, Apoc1, Ddc, Pdia4, Fah, Rbm8a, Acox1, Orm1, LOC120102456, Ugp2, Plcg1, Nme2,
Psmb10, Comt, C5l1, Dnpep, Ndufb10, Maob, Ncl-ps1, Dio1, Cpq, Slc22a7, Slc27a2, Echdc2, Ftcd, Lypla2, Pah, Kdelr1, Crot, Slc22a18, Hacd2, Wsb2, Mvk, Ca3, Aldh3a2, Ak3, Slc25a10,
Lamp2, Ctss, Ip6k1, Slc25a3, Sult2a1, Uso1, Acads, Nherf1, Vkorc1, G0s2, Inhbe, C1qbp, Kdelr2, Bri3, Pgrmc1, Hal, Pmvk, Slc6a13, Copz1, Acaa2, SULT1C1, Urod, Rpl6, Pyroxd2, Nsdhl,
Ugdh, Stac3, Tst, Dek, Dmgdh, Khk, C1qc, Nr1h4, Pitpnb, Cbs, Gstm1, Swi5, Ahcy, Asb8, Pnp, Tmed2, Adtrp, Sod2, Tmed7, Zfp36l1, Mst1, Bkgd, Ufsp2, Slc25a30, Os9,
Ebp, Mrfap1, Mat1a, Srd5a1, Serpind1, Gclc, Fbxw5, Ctdsp1, Stt3b, Shmt2, Avpr1a, Pon1, Msmo1, Serp1, Pip5k1c, Baat, Serpina3c, Tmpo
